Modeling Gata6 Haploinsufficiency Development GSE92581 1
Homo sapiens, Enrichr library RNAseq Automatic GEO Signatures Human

Study: GSE92581
Set type: genes differentially expressed between conditions of a GEO RNA-seq study

Up-regulated or higher (250):
A1CF, AC090094.1, ACP3, ACSM3, ADCY1, ADGRF2P, ADORA2A, AFP, AKR1D1, AL135787.1, ALDH1A1, ALDH3A2, AMIGO3, ANKRD30BL, APOA4, APOB, ARHGAP6, ASPH, ATP10D, ATP11B, AVPR1A, BCL6B, BEX1, BEX3, BLOC1S5-TXNDC5,
C1orf115, C1orf116, C2orf72, C3orf70, C5, C7, CA2, CADPS2, CALB1, CALCB, CASP10, CASR, CCBE1, CCDC183, CD302, CD34, CD93, CDH17, CDX2, CEBPZOS, CEMIP, CEP350, CFAP221, CFAP91, CFTR,
CHGA, CHST9, CLIC6, COL28A1, CPA1, CPA2, CRB2, CSMD3, CST1, CST2, CST4, CTD-2561J22.3, CUX2, DDC, DDX11L16, DHCR24, DLK1, DNAH11, DPP4, DRICH1, DUOX2, DUSP5, DUSP9, EDNRA, EPHA6,
ESM1, FAM107B, FAM13A, FAM20A, FGB, FGFR2, FIBIN, FLRT3, FOXA1, FOXA2, FRZB, FZD5, FZD7, GABRA2, GATA6, GATM, GC, GCOM1, GLDC, GLP1R, GMNN, GP2, GPR83, GPRC5B, GPRIN3,
GRIP2, GSTA2, GSTM5, GUCY1A2, HKDC1, HSD3B1, HSFX1, HSPA12A, HTR1E, ID2, INSM1, ITLN2, KCNIP1, KCNJ13, KCNJ16, KCNJ3, KCNJ8, KCTD16, KEL, KIRREL2, KLB, LAMA1, LAMA4, LIFR, LINC02693,
LRP2, LRRC7, LRRK2, MAP3K15, MAPK4, MASP1, MBL2, MECOM, MEIS1, MERTK, MEST, MGAT4A, MYO18B, MYO1B, MYZAP, NDRG1, NEUROD1, NFKBIZ, NHSL1, NID2, NKX2-2, NKX6-1, NOL4, NPC1L1, NR6A1,
NRP2, NTN4, NTS, ONECUT1, PARM1, PAX8, PCDH15, PCDH17, PCDHA5, PCDHB5, PCDHGA10, PCSK5, PCSK9, PDE11A, PDE3A, PDE3B, PDX1, PECAM1, PENK, PIEZO2, PITX2, PLCE1, PLCL1, PLEKHM3, PLSCR4,
PLVAP, PNMA3, PPFIBP2, PPP1R3C, PTF1A, PTH2R, PVR, RAB27B, RAB3B, RALYL, RBM47, RBP4, REEP1, RIMS4, RP11-278L15.6, RP11-468E2.2, RP11-603J24.9, RWDD2B, S100A14, SBSPON, SCARB1, SCD, SCGN, SCTR, SIK2,
SLC1A1, SLC40A1, SLC47A1, SLC4A4, SLC6A19, SLC7A7, SLCO2B1, SLCO4C1, SLITRK2, SMC3, SMIM10L2A, SORBS2, SORD, SORD2P, SOX6, SPHKAP, SPINK1, SPP1, STAR, STAT1, STAT4, STOM, STXBP5L, TENM4, TF,
THRB, TLN2, TLR2, TM4SF1, TM4SF4, TMEM185A, TMEM64, TSPYL5, TTR, TUBB4A, UGT2A3, UGT2B11, UNC13C, UTRN, VSIG1, VSIG2, WASF3, WDR72, XPR1, ZBED3, ZNF506, ZNF568, ZNF572, ZNF677, ZNF826P

Down-regulated or lower (250):
TGM2, ANXA1, TANC2, MAP3K7CL, GPC4, MAMDC2, FRMPD4, RND1, CST6, KANK4, CA3, NET1, UNC5D, EYA2, PCDHGB7, SRPX2, NIPAL4, SRGAP2, SOX7, SLC2A3, CNTNAP3, OSBPL3, PDPN, FZD10, CEP85L,
DGKA, ZNF488, NIBAN2, CYGB, ADAMTS15, INHBA, MFAP5, ACTA2, ECM1, PTHLH, SVEP1, CAV1, ABCA13, ITGA2, NEURL1B, ANXA8L1, UPP1, ST3GAL1, PCDH1, ELK3, SSX4, F5, WNT7A, L1TD1, ADD2,
CDKN1A, NES, PLAUR, COL1A1, GJA5, TAP2, STMN2, IGFBP3, GLI2, GAL, SLC26A4, MICB, TNNC1, SSX4B, GFRA1, TP63, PDLIM2, ITGA11, LIMK2, ITGB4, PDGFRB, BNC1, MIR1915HG, COXFA4L3, S100A4,
RP11-392E22.9, ATG9B, GAS6, GADD45B, TCF4, PODXL, PLP2, GATA3, KLRF2, SSXP10, COL5A1, PCDH19, FXYD7, LPCAT2, BMPER, AC069513.1, CD109, RRAD, LOXL2, LRATD2, C6orf15, DIRC3, MUC4, SERPINB7, CDSN,
CHST11, BCAR3, CD9, CAPN2, TUBA4A, IDS, ST6GAL2, EMP1, CLDN10, ODAPH, FOSB, SCHIP1, SOX15, PLAAT3, COL17A1, SFRP2, SHISA2, RASGRF1, CER1, NTN1, SCEL, ANGPTL4, LCN9, AXL, ANK1,
DOCK9, NPFFR2, PLXNA4, MGAT5B, ZBTB44, ITGA4, HES2, KATNBL1, CDH13, BGN, VGF, PLAU, IFI16, RUNX1, IRX4, CNTNAP3B, TFAP2A, IER5, HAPLN3, NKAIN4, LIMS1, CRABP1, CDCP1, RASGRF2, SACS,
TPBG, GJB3, MMP2, KRT17, WNT9A, ALDH1A3, CGB7, FST, DIO2, TPM1, TRIM55, TFPI2, SHH, TGFA, ANKRD18A, KRT7, PRR5L, KISS1, SERPINE1, PTGES, ZIC1, SPNS2, DNM3, SYT1, CRABP2,
COL22A1, PEAR1, ANKRD22, CNTNAP2, IRX2, ITGA3, TRBC2, FXYD5, BDNF, GPC6, PMEPA1, MRGPRF, PALM2AKAP2, SFN, ARSI, TRIM22, PPP1R14C, RP11-393M18.5, CORO6, EHD2, TINAGL1, CAVIN3, AHNAK2, DACT1, FERMT1,
KRT80, TFAP2C, LIPK, ITGA7, DGKI, MMP9, LEFTY2, HDAC9, WNT5B, TMEM40, AFAP1L2, CTSV, NKX1-2, ITPRID2, MYLK, LTBP2, KIAA0040, AKAP12, GFOD1, ZFP42, TCERG1L, ABLIM3, NOG, HBEGF, SOX2,
IGFBP5, GNA14, SEMA7A, ITGB6, GULP1, SLC8A1, CDH8, SHISA9, GPRC5A, SERTAD4, FBXO32, MARCHF4, ARHGAP23, TEK, CLEC2A, BHLHE40, LAMB3, CAVIN1, SLC1A3, SNAI2, CCN2, LGALS1, XCR1, CXCR5, CD44
